Organism: Homo sapiens
Source: Enrichr library L1000 Kinase and GPCR Perturbations
Set type: genes differentially expressed after knockdown, knockout, mutation or overexpression of the named gene
Resource: https://clue.io/

Up-regulated or higher (300):
ABCC5, ABCC6, ADAM18, ADAM19, ADAM9, ADRB1, ALDOAP2, ALLC, ALPI, ALX4, ANAPC1, ANGPT4, ANP32CP, ATP2B3, ATXN2L, AVPR1B, BCAP29, BFSP1, BMP15, BMP3, BMP8A, BRD7, BRSK2, C22orf31, C5AR2,
CABP2, CACNA1B, CACNA1E, CAPN10, CCDC134, CCDC70, CCHCR1, CCNF, CDKL5, CFAP46, CHAF1A, CHRM4, CHRNA4, CHST10, CLDN11, CNNM1, CNTN5, CRHR2, CRYBG2, CRYGA, CSNK1G1, CST8, CYP2R1, DAB1, DCAF4,
DEF6, DHX34, DIAPH1, DLGAP2, DNAH2, DOHH, DRD3, E2F1, EEF1AKMT2, EFNA2, EFNA4, EGLN2, ENTREP2, ERBB3, ETV3, EXTL1, F2RL3, FAM182A, FAM182B, FAM186A, FANCA, FCAR, FER1L4, FEZ2, FGF17,
FGF8, FGFR4, FKBP14, FMO6P, FOXB1, FOXC2, FOXP3, FRMPD1, FRS3, FZD8, FZD9, GAB1, GABRA2, GABRQ, GARNL3, GFRA3, GML, GNAT2, GP9, GPD2, GPR135, GPR173, GPR45, GPRIN2, GRIK1,
GRTP1, GTPBP1, H1-1, H4C6, H4C7, HDLBP, HNRNPA3, HOXB8, HOXD9, HPCAL4, HTR7, HTR7P1, ICAM3, IFNA10, IFNA4, IFNB1, IL33R, IL36R, IL5RA, IMMT, INPP4B, IRGC, IRX5, ISG20L2, JPH2,
KANSL1L, KCNH1, KCNJ9, KCNQ4, KIR3DX1, KLHL36, KLK15, KLRC4, KRT8P12, KRTAP5-9, L3MBTL1, LAGE3, LAMB4, LINC00588, LMAN2, LMTK2, LOC100287483, LOC100506571, LOC100507619, LOC57399, LRAT, LRCH4, LRRC3, LRRC37BP1, LYL1,
LZTS1, MAGEC2, MAGEC3, MAMLD1, MAP2K7, MAPK14, MAU2, MEAK7, MIEF1, MIP, MIR622, MPL, MTMR8, MTNR1A, MUSK, MYH7B, MYO5A, NBR2, NCLN, NCOR2, NDOR1, NECTIN1, NEUROG3, NF2, NFKB2,
NFYA, NIPAL3, NKX2-8, NOS2, NOS3, NPFFR1, NRG2, NSD3, NTN1, OGFR, ONECUT2, OPRM1, OR10C1, OR2H2, OSBPL7, OSM, OTOF, OVOL1, PADI4, PAX3, PBRM1, PCDHGA11, PCDHGA8, PDCD11, PDE11A,
PDE6A, PDE7B, PEX16, PGP, PIWIL2, PLEKHA4, PLEKHA6, PLEKHH3, POP4, POU3F3, PPP1R13L, PPP1R37, PRDM5, PRDM9, PRKAG2, PRKN, PRUNE1, PSORS1C1, PTPN14, PTPN21, RAB11FIP3, RAB40AL, RAB6A, RABEP2, RASA3,
RASSF7, RBMXL2, RCVRN, RECQL4, REV1, RHO, RNF32, RPS6, RS1, S1PR4, SCN10A, SCN5A, SEMA3B, SH3TC2, SHH, SLC12A9, SLC14A2, SLC4A10, SLC5A2, SLC66A1, SMARCA4, SMARCD2, SMCP, SMPDL3B, SRF,
SRRT, SSTR3, SSX5, STK38, STK4, SYCP2, SYNGR4, TACR1, TACR3, TAOK2, TBX1, TDRD1, TEDC2, TEF, TESPA1, TMEM132A, TNFRSF10D, TNNI3K, TNPO2, TRIM26, TRIM3, TRIM62, TRPC7, TSLIG2, TSPY1,
TSSK1B, TSSK2, TTC22, URI1, USP7, VCX2, VPS53, WIZ, WNT1, XPO6, YBX2, ZBTB7B, ZCCHC14, ZFP2, ZIM2, ZKSCAN4, ZMYM3, ZNF16, ZNF200, ZNF254, ZNF442, ZNF556, ZNF696, ZNF74, ZNF771

Down-regulated or lower (300):
SLC66A3, PRKACG, COL19A1, UTP18, THTPA, IGHG1, RPL9, KEAP1, NPTX2, KCNQ3, LOC157562, KCNMB3, ECT2, EXOG, ARMCX4, ADAMTS6, RDH8, MECR, TTC21B, CYCS, CTLA4, FAT1, DYRK1A, IFT20, LSM12,
AKT3, MTNR1B, DDX28, CEP97, CCDC7, KRT37, ITGB1, OR7E24, CYTH4, CNOT9, EPB41L5, NDUFA2, KLF12, WDR5B, PI4K2A, HCFC2, POLR3F, RAD52, ANGEL2, FAM149B1, LSAMP, ITFG2, SCAND2P, CDKL3, CLEC1A,
ZFPL1, FKBP4, AGRN, REXO4, LILRA3, TMEM70, FAM114A2, LOC100129250, LOC100131825, ARHGEF38, ULBP1, SLC30A9, LYRM9, ABL2, TPT1, SLC18A3, RPS28, NRF1, RAB7A, PRDM10, LRRC23, TP63, SLC25A14, OCLM, KSR1,
AP3S2, STAT2, TIMM17B, NAGLU, TIMELESS, NDUFA5, LOC100506469, ZNF154, CENPA, RECQL5, ANKRA2, IP6K1, DLX6, SLC38A6, KEL, GPR137, ZNF197, AGFG1, RAB2A, GOLGA1, PHTF2, PCYT1A, COX11, LINC03124, LRRC40,
EED, KLHL20, CPLANE2, HERC3, MTNAP1, GNL3LP1, DIO2, VPS13B, OR12D3, SIK2, DCAF8, MT4, RPL13P5, GOSR2, ZNF576, KRT38, VPS13A, DUS4L, SPINT3, OR7C2, FOXJ2, SLC9A3, MKRN3, MASP1, IL23A,
ADAM22, ATP6V0A2, MCM9, RAB4B, PSMD9, TWF1, IL21, ACAP2, PACC1, H2BC11, RHEB, CCL13, MRPL46, UMPS, ENOX2, PSMB2, SIX6, BRCA1, CCT8L2, DPM2, GABRG3, GRIP2, HIVEP3, RPS14, MBL1P,
DKFZP434C153, HS3ST3B1, KIR2DL2, ERI2, ABCB8, GATA2, OR2S2, MST1L, KPNA2, CHRD, MID1, SNRNP40, ZNF639, TNKS, COPS7A, SESN1, DNM2, TRIM48, KPNA1, CEBPB, APPBP2, HEMK2, LOC729164, SUPT7L, RUVBL1,
CIB2, VSX1, IGHA1, OR12D2, BIRC5, LPL, RPGR, LSM5, USP6, PAPOLG, ADAM20, NUP88, SLCO1A2, ZNF343, FASTKD4, AMIGO2, RFX3, GUCA1B, RMI1, POU6F1, ASCC3, SNX16, YIPF6, COPG1, SLC7A10,
SDHAF3, CPLX2, KCNC2, ZIC4, SEC31B, BANF1, VEZF1, EP300, SLC39A9, TBX4, COL4A1, EZH1, RINT1, ASIC1, MCHR1, BBLN, FHIP2B, MTOR, HSF2, MYCNOS, ROM1, RPN1, ZNF550, FSTL4, TIMM17A,
PLA2G5, VPS41, RPS27, HTR1A, PPM1E, CPT2, MST1, GLRX3, NOL6, TRAIP, REEP2, PPP1CB, SMPD2, NDUFB3, PSMD12, MGAT5, KYAT1, KCNA4, MKS1, DDX56, KIR3DL3, ING4, TMEM183A, SMG7, TRAF2,
OR1F2P, TMEM97, ZZEF1, SLC38A12, MIR600HG, R3HCC1L, TDRKH, FASTK, TK2, BBS10, VIM, STX2, NUDT18, ALPG, SUPT4H1, GRM1, ITGAE, B9D2, ZNF79, LINC00474, POU2F2, CNOT2, PCBP3, DSCR4, KCTD2,
TBC1D15, KLHL18, SLC39A2, PIN1P1, ATXN8OS, MC5R, POLR2K, ALKBH1, RFXAP, ACBD4, PHKA2, GPR107, IFNA21, TOMM40, USP32, ZNHIT2, GUCY1A2, RHD, CEP162, ZFHX2, IKZF2, HEMK1, PARG, SURF1, METTL25B

Gene list: IRAK1 knockdown 96h HCC515
